Organism: Homo sapiens
Source: Enrichr library LINCS L1000 Chem Pert
Set type: genes differentially expressed after treatment with a drug or compound
Resource: https://clue.io/

Up-regulated or higher (116):
AAK1 AFF1 AGER AHCYL2 AK2 ALDH8A1 ALMS1 APOA1 ARHGAP19 ASCL1 ATP2B1 ATP6V0A1 BCKDHB BIN3 BMP3 CCDC7 CCHCR1 CDKL3 CIB2 CIZ1 CMTM6 COCH COPZ1 CRY2 CXCR3
DCAF11 DOCK6 DPY19L4 DTX2 DYNC1LI2 EID1 EIF5B FRMPD1 GDF11 GNA15 HBB HNMT HNRNPA3 HUNK IER3IP1 IFNW1 IFT81 IGF2R IGFALS IGHM IGSF3 IL16 INF2 ING1 IQGAP1
ITCH ITGA2B ITGA8 ITGB4 KCNA2 KCND3 KCNQ2 L1CAM LAMC3 LDHA LGR4 LHCGR LILRA6 LIMCH1 MAPKBP1 MICALL1 MSX1 NABP2 NOS2 NOTCH2 NPEPL1 NPY NQO2 NR3C1 NR3C2
NR4A3 NRIP3 NRP1 NRXN2 OLFML2B OPRM1 PAH PEG3 PHC1 PKLR PMEPA1 POLB PPP2R5D PRAMEF11 PRKCI PRPF18 PRR16 PTMA REEP4 RPA1 RREB1 SASH3 SERPINB13 SYNRG TANK
TAX1BP3 TBC1D1 TCP11L1 TG TGFB2 TGFBR2 TGM2 WASHC3 WFDC8 WNT7A WSB2 XK ZBTB24 ZFAND5 ZKSCAN4 ZNF512B

Down-regulated or lower (206):
SORBS3, CLEC16A, ARID5B, AKR1C1, TP53BP1, SKIC2, ICAM1, AQP1, STAT3, GBX2, EGFR, CEP135, ANGPTL2, STAT5B, FBXL6, CALM3, ASPN, YJU2, SMNDC1, DNAL4, OXA1L, CD59, CTRL, USP14, DNAI2,
DDX19A, ETV7, DSCR4, ELF5, DNAH3, PHGDH, ASB1, EML3, PTPRK, CALM1, CCR9, CCL5, CASP3, PSME4, C11orf71, AMACR, HIKESHI, RAB3GAP1, ELAC1, CCT6B, GPR65, ABCA1, ABCC3, SH3BP5, FLOT1,
CCKBR, ATXN7L1, FTCD, HAND2, XPO7, RALA, PRSS23, JMJD6, ATP2B3, CCND3, CUL4B, CD28, DNALI1, ALOX12, CBFB, JPT2, EEF1D, DKK3, A1CF, CASP6, ARL4D, CYP4A11, CHI3L1, EDNRB, CASP10,
PSMD9, EIF4A1, RPN1, ACO2, ZNF586, FCHSD2, C3, KIF14, MAPKAPK2, ACTB, CYLD, CSH1, FDFT1, BCAT2, DRAM1, DEPDC5, HROB, CLDN11, AICDA, DNAJA3, EIF4E2, APEH, CABIN1, ACTN2, FUBP1,
LYRM1, AASDHPPT, C12orf43, GNA12, HDGFL3, RECK, PPARG, LIPA, PTK2B, GTF2E2, LMAN2, FKBP4, CTF1, TSR3, TWF2, CD6, COL8A1, GNAT1, GRIN2C, ANXA5, AASS, AMDHD2, AK2, RFC2, KLHL21,
DEGS1, ARMCX6, AIMP2, GET1, BTC, CALU, COL10A1, NUS1P3, AKAP13, DMAC2L, CCDC40, HEG1, KIF5C, ABHD2, CAT, FBXL12, BCR, ASAH1, CREB3L1, CARMIL1, EED, CD163, MELK, DENND1C, ADCY10,
WASHC5, RHOV, BABAM2, BMP7, KHDC4, GNAS, ARHGAP28, CREBL2, ARID3B, DYRK1B, DAXX, COPS7A, ADGRB3, GOLPH3L, PRCP, CCHCR1, BNIP3L, DDIT4, ARMC9, CD63, CCN2, DEPDC1, GFER, MAP2K5, CD86,
CRIM1, GNPDA1, DVL3, GJB1, JADE2, ALX3, BMS1, DOK5, FAM162A, CAMK1G, ANXA11, BUB1, EIF2B1, PVRIG, ARPC2, APBA2, ARIH2, DCP1A, HOXA2, ADAM11, ABCD2, GPC4, CCDC33, GADD45A, ARHGAP25,
ABCF1, CDH10, CCDC59, KXD1, DUS1L, CHIC2

Set: CPC014 HA1E 6H-hy-10459-10.0
